Gene list: valproic acid-2674
Species: Homo sapiens
Database: Harmonizome dataset CMAP Signatures of Differentially Expressed Genes for Small Molecules
Set type: small molecule perturbation
Association: gene-small molecule associations by differential expression of gene following small molecule perturbation
Measurement: gene expression by microarray

Increased expression (97):
- NCAM1 (neural cell adhesion molecule 1)
- IGLV3-19 (immunoglobulin lambda variable 3-19)
- KCNH6 (potassium voltage-gated channel subfamily H member 6)
- MYO10 (myosin X)
- DPP4 (dipeptidyl peptidase 4)
- PRSS23 (serine protease 23)
- DOP1B (DOP1 leucine zipper like protein B)
- CRP (C-reactive protein)
- GCH1 (GTP cyclohydrolase 1)
- MAB21L1 (mab-21 like 1)
- GNRH1 (gonadotropin releasing hormone 1)
- IGKV4-1 (immunoglobulin kappa variable 4-1)
- PDGFRL (platelet derived growth factor receptor like)
- GCNT2 (glucosaminyl (N-acetyl) transferase 2 (I blood group))
- CRAT (carnitine O-acetyltransferase)
- ZC3H13 (zinc finger CCCH-type containing 13)
- TESK1 (testis associated actin remodelling kinase 1)
- KCNJ13 (potassium inwardly rectifying channel subfamily J member 13)
- DGKG (diacylglycerol kinase gamma)
- RAB26 (RAB26, member RAS oncogene family)
- MMRN2 (multimerin 2)
- PFN2 (profilin 2)
- MTHFR (methylenetetrahydrofolate reductase)
- NYNRIN (NYN domain and retroviral integrase containing)
- MTUS1 (microtubule associated scaffold protein 1)
- PMP22 (peripheral myelin protein 22)
- PRELP (proline and arginine rich end leucine rich repeat protein)
- TPMT (thiopurine S-methyltransferase)
- DSP (desmoplakin)
- POU4F1 (POU class 4 homeobox 1)
- PLPPR2 (phospholipid phosphatase related 2)
- MARCKS (myristoylated alanine rich protein kinase C substrate)
- PDLIM5 (PDZ and LIM domain 5)
- SLC7A8 (solute carrier family 7 member 8)
- MPZL1 (myelin protein zero like 1)
- LPAR6 (lysophosphatidic acid receptor 6)
- TRO (trophinin)
- PKIG (cAMP-dependent protein kinase inhibitor gamma)
- IGHG1 (immunoglobulin heavy constant gamma 1 (G1m marker))
- IFT54 (intraflagellar transport 54)
- TCN1 (transcobalamin 1)
- BIN1 (bridging integrator 1)
- RRN3P1 (RRN3 pseudogene 1)
- CEACAM3 (CEA cell adhesion molecule 3)
- TUBB2A (tubulin beta 2A class IIa)
- AZGP1 (alpha-2-glycoprotein 1, zinc-binding)
- ARG2 (arginase 2)
- DNAJC6 (DnaJ heat shock protein family (Hsp40) member C6)
- SYNM (synemin)
- PROX1 (prospero homeobox 1)
- FABP7 (fatty acid binding protein 7)
- CEP295 (centrosomal protein 295)
- WTAP (WT1 associated protein)
- PALS1 (protein associated with LIN7 1, MAGUK p55 family member)
- TRIM2 (tripartite motif containing 2)
- GRIA3 (glutamate ionotropic receptor AMPA type subunit 3)
- HOXA7 (homeobox A7)
- GIPR (gastric inhibitory polypeptide receptor)
- RPL23AP32 (ribosomal protein L23a pseudogene 32)
- BIK (BCL2 interacting killer)
- CCDC57 (coiled-coil domain containing 57)
- PCNX2 (pecanex 2)
- CPM (carboxypeptidase M)
- PKP1 (plakophilin 1)
- RPL13P5 (ribosomal protein L13 pseudogene 5)
- FKBP1B (FKBP prolyl isomerase 1B)
- GRPR (gastrin releasing peptide receptor)
- BMP7 (bone morphogenetic protein 7)
- APBB2 (amyloid beta precursor protein binding family B member 2)
- ATP8B2 (ATPase phospholipid transporting 8B2)
- CD70 (CD70 molecule)
- MYBL1 (MYB proto-oncogene like 1)
- EXT1 (exostosin glycosyltransferase 1)
- HEMK1 (HemK methyltransferase 1, mitochondrial release factors N(5)-glutamine)
- STON1 (stonin 1)
- DDX3X (DEAD-box helicase 3 X-linked)
- TSHB (thyroid stimulating hormone subunit beta)
- ZBTB7C (zinc finger and BTB domain containing 7C)
- NR2E3 (nuclear receptor subfamily 2 group E member 3)
- FGF3 (fibroblast growth factor 3)
- MAP3K6 (mitogen-activated protein kinase kinase kinase 6)
- CDC14A (cell division cycle 14A)
- F11R (F11 receptor)
- MAN1A1 (mannosidase alpha class 1A member 1)
- SIGLEC8 (sialic acid binding Ig like lectin 8)
- TGFBR3 (transforming growth factor beta receptor 3)
- ECI2 (enoyl-CoA delta isomerase 2)
- ACAA2 (acetyl-CoA acyltransferase 2)
- KCND3 (potassium voltage-gated channel subfamily D member 3)
- MUC6 (mucin 6, oligomeric mucus/gel-forming (gene/pseudogene))
- AAK1 (AP2 associated kinase 1)
- ANG (angiogenin)
- PDE4DIP (phosphodiesterase 4D interacting protein)
- MAMLD1 (mastermind like domain containing 1)
- CYRIA (CYFIP related Rac1 interactor A)
- TFAP2A (transcription factor AP-2 alpha)
- CTNNA1 (catenin alpha 1)

Decreased expression (95):
- BBC3 (BCL2 binding component 3)
- SLC15A3 (solute carrier family 15 member 3)
- ZNF816 (zinc finger protein 816)
- SLC9A8 (solute carrier family 9 member A8)
- ELOA2 (elongin A2)
- PGGT1B (protein geranylgeranyltransferase type I subunit beta)
- MICOS10P1 (MICOS10 pseudogene 1)
- TMEM242 (transmembrane protein 242)
- USP36 (ubiquitin specific peptidase 36)
- KDM8 (lysine demethylase 8 (putative))
- THBS4 (thrombospondin 4)
- RNASEL (ribonuclease L)
- GID4 (GID complex subunit 4 homolog)
- CNNM1 (cyclin and CBS domain divalent metal cation transport mediator 1)
- H2BC6 (H2B clustered histone 6)
- PDK4 (pyruvate dehydrogenase kinase 4)
- STEEP1 (STING1 ER exit protein 1)
- CD79B (CD79b molecule)
- MAGEF1 (MAGE family member F1)
- WDR62 (WD repeat domain 62)
- AP4M1 (adaptor related protein complex 4 subunit mu 1)
- F13A1 (coagulation factor XIII A chain)
- SH2D4A (SH2 domain containing 4A)
- ELAC1 (elaC ribonuclease Z 1)
- SH3BGR (SH3 domain binding glutamate rich protein)
- CDA (cytidine deaminase)
- BICRA (BRD4 interacting chromatin remodeling complex associated protein)
- TUBA3C (tubulin alpha 3c)
- TIMM50 (translocase of inner mitochondrial membrane 50)
- DPEP2 (dipeptidase 2)
- DUSP2 (dual specificity phosphatase 2)
- VCPIP1 (valosin containing protein interacting protein 1)
- C8A (complement C8 alpha chain)
- MAGEB2 (MAGE family member B2)
- UPK3A (uroplakin 3A)
- H2BC15 (H2B clustered histone 15)
- MMP9 (matrix metallopeptidase 9)
- ZNF76 (zinc finger protein 76)
- SLC5A2 (solute carrier family 5 member 2)
- MEPCE (methylphosphate capping enzyme)
- GNG7 (G protein subunit gamma 7)
- NXF2 (nuclear RNA export factor 2)
- NUS1P3 (NUS1 pseudogene 3)
- PSKH1 (protein serine kinase H1)
- PLCB3 (phospholipase C beta 3)
- YY2 (YY2 transcription factor)
- KLK5 (kallikrein related peptidase 5)
- AGPAT3 (1-acylglycerol-3-phosphate O-acyltransferase 3)
- CLN6 (CLN6 transmembrane ER protein)
- PPP1R3C (protein phosphatase 1 regulatory subunit 3C)
- RNF122 (ring finger protein 122)
- ZNF768 (zinc finger protein 768)
- ARMCX4 (armadillo repeat containing X-linked 4)
- KCNA5 (potassium voltage-gated channel subfamily A member 5)
- KCNA6 (potassium voltage-gated channel subfamily A member 6)
- GRB7 (growth factor receptor bound protein 7)
- EPHB6 (EPH receptor B6)
- INHBE (inhibin subunit beta E)
- JUNB (JunB proto-oncogene, AP-1 transcription factor subunit)
- ADGB (androglobin)
- MRAS (muscle RAS oncogene homolog)
- FMOD (fibromodulin)
- H4C11 (H4 clustered histone 11)
- HSD3B2 (hydroxy-delta-5-steroid dehydrogenase, 3 beta- and steroid delta-isomerase 2)
- SPACA9 (sperm acrosome associated 9)
- KDM5C (lysine demethylase 5C)
- CPNE7 (copine 7)
- ZNF219 (zinc finger protein 219)
- C14orf93 (chromosome 14 open reading frame 93)
- PYCR3 (pyrroline-5-carboxylate reductase 3)
- ABCC6 (ATP binding cassette subfamily C member 6)
- C19orf73 (chromosome 19 open reading frame 73)
- THRAP3 (thyroid hormone receptor associated protein 3)
- LOXL3 (lysyl oxidase like 3)
- PMF1 (polyamine modulated factor 1)
- ZNF74 (zinc finger protein 74)
- OVGP1 (oviductal glycoprotein 1)
- C8orf44 (chromosome 8 putative open reading frame 44)
- FZD4 (frizzled class receptor 4)
- DDX6 (DEAD-box helicase 6)
- ROBO3 (roundabout guidance receptor 3)
- MTMR11 (myotubularin related protein 11)
- CFP (complement factor properdin)
- ZNHIT2 (zinc finger HIT-type containing 2)
- ECSIT (ECSIT signaling integrator)
- MBD5 (methyl-CpG binding domain protein 5)
- SPRYD7 (SPRY domain containing 7)
- CHRNA5 (cholinergic receptor nicotinic alpha 5 subunit)
- STAB2 (stabilin 2)
- CNNM3 (cyclin and CBS domain divalent metal cation transport mediator 3)
- LTB (lymphotoxin beta)
- EEF1AKMT3 (EEF1A lysine methyltransferase 3)
- COL4A2 (collagen type IV alpha 2 chain)
- HCFC1 (host cell factor C1)
- PRR7 (proline rich 7, synaptic)
